Furan
Homo sapiens, Enrichr library LINCS L1000 Chem Pert Consensus Sigs

Set type: genes differentially expressed after treatment with a drug or compound
Resource: https://maayanlab.cloud/sigcom-lincs/#/Download

Up-regulated or higher (247):
VPS28, KLK10, SLC16A5, NPTX1, CANT1, LAMA3, FLT3, LAMP5, WFDC1, TBL1XR1, RNF144A, DAB2, GPER1, FERMT1, RESF1, SLBP, COL11A1, NME4, APEX1, FKBP5, NDRG1, CFI, UXS1, CAPN2, FLNB,
SST, PKM, TMSB15A, NSG1, CD9, DCT, PRIM1, CENPU, CXCL3, NUSAP1, KLK7, NPR3, KCNN4, FBP1, NKX3-1, DPYSL3, CDKN1B, ADGRA3, SLC1A1, LSM5, LMNB1, IL1R1, ERAP2, UBE2C, ANXA3,
TRH, TGIF1, COMP, FKBP1A, TK1, BCAM, PID1, WWC1, EXO1, GALNT6, ECI2, TM4SF1, MEX3D, PRKCH, CCNA2, POLE2, CKB, CEMIP, ZW10, AK4, SPON1, MMD, MAP7, ADIRF, NAT1,
SMAD1, MMP12, HBB, MRPL15, MYRF, KLK8, DTL, CASP2, RUNX1, TNS3, AKAP7, PRSS21, BGN, CLTB, VCAM1, TNNT1, GSTM3, RFC4, AUTS2, IKZF1, SUPV3L1, MECOM, CLNS1A, TSPAN4, TYMS,
ABCC5, TSPOAP1, ADM, IGFBP5, CSGALNACT1, LRRC15, G3BP1, ACAT2, NNMT, MARCKSL1, TMPO, SPOCK1, WT1, ZNF217, TIMM9, SPINT2, FXYD2, NEFH, COL5A1, PTK7, GOLM1, CDH11, CCNF, BHMT, CLIC5,
SORD, GLUD2, CIAO3, FLNA, TXNDC9, KLK6, FGFR3, CYTL1, FSTL1, COL1A2, ALG8, ADD3, DDAH2, PXDN, HILPDA, CAV2, QDPR, SULF1, PAK1, MME, CDH16, CALML3, SDC4, PHLDA1, ADGRG6,
PRKD1, CCT8, TNIP1, EPCAM, JADE2, CXADR, KIF5C, PDGFC, CST7, MTHFD1, DNAJA3, HEATR1, ENPP2, ATAD2, CST1, DHCR24, SLC7A8, RHOB, GCA, UCHL1, ENO2, EPHB6, P4HA1, FBXO21, TPM4,
TPSB2, THY1, SLC25A24, NLRP2, MRPL16, ACOT9, MAP1A, ATXN10, PTTG1IP, LOX, TPSAB1, PRPS2, RACGAP1, HSD11B2, TOP2A, F2RL1, FAM111A, DNTT, CBX1, WNT5A, MCM6, ACSM3, SUMO3, ZNF586, DEFB1,
GALNT10, NOP56, EMX2, MYOF, SOX9, SNRPD3, SCNN1A, ESRP1, THBS1, STAR, ADAM10, PCOLCE, STEAP1, PTX3, SNAP25, CLEC5A, SMC1A, STX3, HOXD1, PFKP, SLC44A4, AOC1, SIRT3, ALCAM, COLEC11,
ACKR3, PCNA, GALNT3, GAB2, CRIP1, ALDH3B2, AEBP1, GATA6, BICC1, NPAS2, FNBP1L, SCML1, NPY, ABCC4, GJA1, RPL39L, ENO1, NTS, KLK11, PAEP, CDC42EP3, MAMLD1

Down-regulated or lower (247):
FGB, GFOD1, CHI3L2, MCOLN1, GATA3, CYBB, ABCA5, FBXO11, TNFAIP3, ADAMDEC1, IKBKE, NEU1, FABP7, FEZ1, SASH1, CHD7, WASHC4, BLNK, HERC6, DHDDS, BEX1, TENT5A, AZGP1, SERPING1, IRS2,
TNFRSF17, RGS16, CACNA1A, SLC6A14, SFRP1, SYNM, NR3C1, GOLGA8H, MAFB, PER2, ACTA1, GOLGA8A, PCGF2, MYBPC1, KLHL21, CDKN1A, MGP, SEL1L3, SSR4, MPZL2, BTG2, PPM1B, GPC3, SFTPD, IFIT1,
SERPINB5, IFI44L, FGF13, FRZB, AP1S2, LMO2, PCDH9, ACTC1, ADGRF5, IGF2BP3, ASNS, TCF7L1, PTN, FAXDC2, COX17, LIPG, FAM117A, LTF, RFX5, HMGN5, RCAN2, SOX11, ABCA1, CRYAB, HLA-DQA1,
ISG20, GCG, FGG, IFI27, SERPINB7, AKR1C1, PLVAP, EGFL6, IER5, TNNC1, LAT2, KCNJ2, OLFM4, STX12, CD36, COL4A5, RASGRP3, MSX1, CFB, GTPBP8, CYP1B1, SCG5, CHI3L1, ADH1B, C3,
TUBA4A, RHOQ, CYP1A1, ELF5, STAP2, PLEKHB1, AKR1C2, TFPI, TGM2, COL4A6, GCLC, CHAC1, CCL5, ATP6V0A1, CCL20, JCHAIN, ODC1, CDC20, CCL8, FKBP11, KYNU, PAQR3, CPM, QKI, POSTN,
SPINK1, LYN, NGRN, KLHL41, JUNB, IL2RB, HIPK1, CRABP1, PROM1, IL1RN, NAP1L2, INSM1, POU2AF1, TMEM47, PDLIM5, PDLIM3, CCDC69, NTRK2, HSPB8, PLN, ATP1A2, GSDME, GNG11, FABP4, ROBO1,
SLC39A6, FCGBP, MEIS2, SCPEP1, TIMP4, PHF1, LHFPL6, GNAS, SLC19A2, TPBG, MS4A1, PTPRN2, DKK2, RGS5, FMO2, ADO, OAS1, TFPI2, SALL1, HEY1, APOC2, ID1, CCL4, ACTG2, AKR1B10,
TMEM255A, SMAD7, C4BPA, ELL2, MAP1B, S100P, MEF2C, ATP2A2, GIMAP5, CLDN4, GPATCH8, COL9A2, PRDX2, TGFA, FMO3, GSAP, HOPX, LPL, NES, CAPN6, DNAJB9, FRY, MYO6, GEM, DLK1,
KRT15, CD14, SERPINA3, UFM1, NUAK1, CSTA, CHRDL1, MAGEA12, MYO1E, RB1CC1, RAP2A, EGR2, TRPS1, IDE, MMP7, GPX3, TLR4, RARRES1, WIF1, ATF3, ITM2A, HERPUD1, GABRP, NOTCH1, A2M,
TUBB2A, GRB14, RXRA, GRIA2, ISG15, STK10, SLPI, NCAM1, CEBPB, ASPN, EPHA3, CP, BTG1, DNAJB2, STK26, NDRG2, SORBS2, LCK, NKX2-2, BCAS2, GADD45A, MAF
